# Gain Atxn1-Cic Spinocerebellar Ataxia GSE108255 2

Organism: Mus musculus
Source: Enrichr library RNAseq Automatic GEO Signatures Mouse
Set type: genes differentially expressed between conditions of a GEO RNA-seq study

Up-regulated or higher (250):
Man2b1, B2m, Pdgfrb, Acads, Csf1r, Slc13a3, Sdc4, Slc4a1, Slc41a2, Tmem179, Cpne6, Mmd2, Cpxm2, Sox4, Lamc2, Dennd2b, Manba, Fam20a, Pld4, Eya1, Map3k20, Clu, Bicc1, Defb42, Fbxo2,
Vsir, Padi2, Ccdc3, Csf2ra, Tenm2, Lgals9, Fzd9, Pld2, Creb5, Arhgap33, Itpkb, Fgfbp1, Pde1b, Dock6, Lrrc36, Ttyh1, Nfe2l2, Cdo1, Vars1, Ctss, Tnfrsf19, Anxa5, Prdx6, Eif2ak3, Capn2,
Igsf10, Apoe, Cnksr1, Cyp2j6, Mslnl, Atxn1, Bmf, Dao, Plagl1, Lcp1, Tprkb, Col1a2, Olfml3, Ppp1r1a, Laptm5, Ramp1, Vwa7, Adgre1, Cx3cr1, Hexb, Rcsd1, Cd44, Ccnd1, Atp8b2, Maob,
Slc39a12, Cd63, Irf8, Shtn1, Rarres2, Ctsh, Mrc1, Sec24d, Ptpn6, Farp1, Mamdc2, Pdlim1, Mpeg1, Atp13a4, Dtx4, Parvg, Lix1, Hrk, Phgdh, Gstp1, Gbp2, Mmgt2, Vav1, Efemp1, Gdpd2,
Hsd3b7, Slc30a10, Fyb1, Capn3, Mlxipl, Ccl3, Id3, Cemip, C3, Dcn, Cd52, Hsd17b11, Stmnd1, Coch, Col16a1, Txndc5, Phldb2, Nebl, Mdk, Mylip, Icosl, Gprasp2, Bmpr1b, Tmie, Cd68,
Tnfrsf11b, Fnbp1l, Serpina3n, Lhfpl2, C1qc, Acadl, Isoc1, Entrep1, Agt, L1cam, Serpine2, Lum, Paqr6, Zfp36l1, Fcer1g, Aqp4, Mlc1, Adgrg1, Ntsr2, Nckap1l, Myo1f, Sh3pxd2b, Usp11, Vstm4, Ly86,
Rtl5, Stx1a, Mxra7, Abhd4, Tgfbr2, Ptpn13, Cd109, Nbl1, Rida, Cd74, Casp3, Tmem119, Cidea, S100a1, BC026585, Dcdc2a, Anks1, Mex3a, Colec10, Cst7, Csf3r, Anxa2, C1qa, Slc25a18, Als2cl,
Ntrk2, Aebp1, Cp, Ptprc, Suclg2, Gfap, Nnat, Cntfr, Arvcf, Lag3, Tlr2, Slc22a6, Spon1, C4b, Ecm2, Gja1, Col1a1, Myoc, Limd2, Ch25h, Pygb, Slc7a11, Dchs1, Mgat5b, Ccdc80,
Srebf1, Crip2, C1qb, Snta1, Abca1, Itgb2, Cacna1e, Hvcn1, Ifitm3, Nxph1, Aspg, Grn, Jun, Trem2, Chi3l1, Cfap74, Rab3b, Igfbp4, Nsmf, D430019H16Rik, Pla2g7, Pnma2, Tmem176b, Fmod, Adamts20,
Bcan, Phyhd1, Rab3il1, Tyrobp, Arid5a, Akap13, Rapgef3, Pyroxd2, Cd33, Lyz2, Ankrd44, Itm2c, Tcirg1, Dock2, Lmo4, Cst3, Ctsz, Itgax, Galr1, Slc7a2, Gjb6, Ly9, Fcgr3, Olfm4, Kcnn2

Down-regulated or lower (250):
Aatf, Abhd6, Adam23, Agfg2, Akain1, Ank1, Anks1b, Ap1ar, Arhgap26, Arhgap31, Arhgef3, Arhgef33, Asph, Atl2, Atp2a2, Atp2a3, Atp2b2, B3gnt5, Baiap2, Bcar1, Bend6, Btbd10, Ca7, Ca8, Cacna1g,
Cacnb2, Calb1, Calm1, Calm2, Camk2a, Camk2b, Camkk2, Cap2, Casq2, Ccdc107, Cdc20, Cdk16, Cep126, Cep72, Cep76, Cerk, Chn2, Chst8, Clmn, Clstn2, Cmya5, Cntnap5b, Col18a1, Col5a1, Corin,
Coro1a, Creg1, Cyth3, Dagla, Dbndd2, Dgkz, Dipk1a, Dipk1b, Diras2, Dlg2, Dner, Doc2b, Dolpp1, Dpp10, Dpy19l3, Dym, Eps8l2, Erg28, Erp29, Espn, Fam107b, Fam131b, Fam174b, Fam222a, Fam78b,
Far2, Fgd3, Fgf11, Fgf7, Foxk2, Gabbr1, Gabbr2, Gal3st3, Galnt13, Garnl3, Gchfr, Gdf11, Gnai1, Gnao1, Gng13, Gpr63, Grid2, Grid2ip, Grik1, H2-D1, Hapln4, Hk2, Hmcn1, Homer3, Hpcal1,
Htr1b, Dap, Icmt, Id2, Igfbp5, Il22b, Inpp4a, Inpp5a, Insyn1, Ipcef1, Ipo5, Itgb1bp1, Itpka, Itpr1, Jaml, Kalrn, Kcna6, Kcnab1, Kcnc1, Kcnc3, Kcng4, Kcnh3, Kcnip1, Kcnip4, Kcnmb4,
Kctd12, Kif3c, Kif5a, Kitl, Lancl1, Large1, Lhx1, Lhx5, Lingo3, Lpgat1, Lrp8, Lrrc49, Lrrfip1, Map2k1, Map6d1, Lpcat4, Mdfi, Mlph, Mprip, Mtss1, Myo15a, Nab2, Ncald, Nek2, Nell1,
Nexn, Nlrp10, Nog, Nomo1, Nptn, Nptx1, Nptxr, Nsg1, Paqr7, Pcbp4, Pcdhac1, Pcp2, Pcp4, Pcsk6, Pde5a, Pde9a, Pgbd5, Pkp3, Plcb3, Plekhd1, Plpp6, Plxdc1, Pogk, Polr3k, Ppp1r16b,
Ppp1r17, Ppp3r1, Ppp4r4, Prkcg, Prl2c3, Prmt8, Psd, Psd2, Ptprm, Ptprr, Rab11fip4, Rab15, Rab3d, Rasgef1a, Rasl11b, Rbfox1, Rdh11, Reep2, Rgs8, Rhobtb2, Cck, Rmdn3, Rnf19b, Rora, Rragd,
Rtn1, Samd8, Sbk1, Scn1b, Selenos, Selenow, Sema7a, Sh3glb2, Shank2, Shisa6, Slc1a6, Slc20a1, Slc41a3, Slc9a3, Snap25, Spag5, Spns2, Spry3, Sptbn2, Sptssb, St6galnac6, Stac, Stk17b, Strip2, Strn3,
Susd4, Syt2, Tex261, Tmem200b, Tnc, Tollip, Tpm2, Trabd2b, Trappc5, Trim62, Trim9, Trpc3, Tspan11, Ttll5, Tuba8, Ubash3b, Usp46, Washc2, Wiz, Wsb2, Ywhah, Zbtb46, Zdhhc14, Zfp346, Zfp385c

Study: GSE108255
